PLX-4720
Homo sapiens, Enrichr library Proteomics Drug Atlas 2023

Set type: proteins whose abundance changes after treatment with a compound
Resource: https://www.nature.com/articles/s41587-022-01539-0

Up-regulated or higher (146):
- NIBAN1 (niban apoptosis regulator 1)
- GPRC5A (G protein-coupled receptor class C group 5 member A)
- THSD4 (thrombospondin type 1 domain containing 4)
- GDF15 (growth differentiation factor 15)
- MRPS18C (mitochondrial ribosomal protein S18C)
- PLAU (plasminogen activator, urokinase)
- FOSL1 (FOS like 1, AP-1 transcription factor subunit)
- ITGA6 (integrin subunit alpha 6)
- KCNN4 (potassium calcium-activated channel subfamily N member 4)
- ZNF12 (zinc finger protein 12)
- TBC1D20 (TBC1 domain family member 20)
- SYNE3 (spectrin repeat containing nuclear envelope family member 3)
- PYGB (glycogen phosphorylase B)
- VRK1 (VRK serine/threonine kinase 1)
- TUBE1 (tubulin epsilon 1)
- FERMT1 (FERM domain containing kindlin 1)
- PARS2 (prolyl-tRNA synthetase 2, mitochondrial)
- DCLRE1B (DNA cross-link repair 1B)
- GTPBP2 (GTP binding protein 2)
- KLK7 (kallikrein related peptidase 7)
- JARID2 (jumonji and AT-rich interaction domain containing 2)
- GCAT (glycine C-acetyltransferase)
- AGPAT4 (1-acylglycerol-3-phosphate O-acyltransferase 4)
- NCKAP5L (NCK associated protein 5 like)
- FKBP1A (FKBP prolyl isomerase 1A)
- MAGEB1 (MAGE family member B1)
- BCAR3 (BCAR3 adaptor protein, NSP family member)
- PDE2A (phosphodiesterase 2A)
- EWSR1 (EWS RNA binding protein 1)
- PIP (prolactin induced protein)
- KIF18B (kinesin family member 18B)
- SHANK2 (SH3 and multiple ankyrin repeat domains 2)
- APEX2 (apurinic/apyrimidinic endodeoxyribonuclease 2)
- SYNJ2 (synaptojanin 2)
- ITPRIP (inositol 1,4,5-trisphosphate receptor interacting protein)
- ASB1 (ankyrin repeat and SOCS box containing 1)
- PACC1 (proton activated chloride channel 1)
- STC2 (stanniocalcin 2)
- TIAM1 (TIAM Rac1 associated GEF 1)
- ARHGEF2 (Rho/Rac guanine nucleotide exchange factor 2)
- DNMBP (dynamin binding protein)
- NR2F2 (nuclear receptor subfamily 2 group F member 2)
- SLC20A1 (solute carrier family 20 member 1)
- TINAGL1 (tubulointerstitial nephritis antigen like 1)
- KLF4 (KLF transcription factor 4)
- FDXACB1 (ferredoxin-fold anticodon binding domain containing 1)
- KCNK1 (potassium two pore domain channel subfamily K member 1)
- MRPL4 (mitochondrial ribosomal protein L4)
- EGR1 (early growth response 1)
- JUNB (JunB proto-oncogene, AP-1 transcription factor subunit)
- SOX13 (SRY-box transcription factor 13)
- SLC38A1 (solute carrier family 38 member 1)
- PCK2 (phosphoenolpyruvate carboxykinase 2, mitochondrial)
- ITGA2 (integrin subunit alpha 2)
- GPX4 (glutathione peroxidase 4)
- SLFN5 (schlafen family member 5)
- EXD2 (exonuclease 3'-5' domain containing 2)
- TACC2 (transforming acidic coiled-coil containing protein 2)
- CORO2B (coronin 2B)
- TRIB3 (tribbles pseudokinase 3)
- PLIN2 (perilipin 2)
- NOS1AP (nitric oxide synthase 1 adaptor protein)
- GAS6 (growth arrest specific 6)
- FKBP4 (FKBP prolyl isomerase 4)
- SINHCAF (SIN3-HDAC complex associated factor)
- PEX1 (peroxisomal biogenesis factor 1)
- ACSL5 (acyl-CoA synthetase long chain family member 5)
- ANTXR2 (ANTXR cell adhesion molecule 2)
- SPHK2 (sphingosine kinase 2)
- PSPH (phosphoserine phosphatase)
- ITGB4 (integrin subunit beta 4)
- LAMB3 (laminin subunit beta 3)
- COL5A1 (collagen type V alpha 1 chain)
- N4BP2L2 (NEDD4 binding protein 2 like 2)
- MLPH (melanophilin)
- HOXB9 (homeobox B9)
- NTSR1 (neurotensin receptor 1)
- EPB41L1 (erythrocyte membrane protein band 4.1 like 1)
- NRP1 (neuropilin 1)
- ARRDC1 (arrestin domain containing 1)
- PDCD4 (programmed cell death 4)
- PLAUR (plasminogen activator, urokinase receptor)
- TMEM200A (transmembrane protein 200A)
- CCNYL1 (cyclin Y like 1)
- EXTL2 (exostosin like glycosyltransferase 2)
- DUSP5 (dual specificity phosphatase 5)
- RPL30 (ribosomal protein L30)
- MORC4 (MORC family CW-type zinc finger 4)
- GPT2 (glutamic--pyruvic transaminase 2)
- UPP1 (uridine phosphorylase 1)
- LIN7A (lin-7 cell polarity scaffold A)
- PRNP (prion protein (Kanno blood group))
- FLNB (filamin B)
- ITGA3 (integrin subunit alpha 3)
- SLC1A4 (solute carrier family 1 member 4)
- F3 (coagulation factor III, tissue factor)
- KIAA1191 (KIAA1191)
- KLF13 (KLF transcription factor 13)
- KLK6 (kallikrein related peptidase 6)
- PXN (paxillin)
- POLR1D (RNA polymerase I and III subunit D)
- TNS4 (tensin 4)
- PITPNC1 (phosphatidylinositol transfer protein cytoplasmic 1)
- HELB (DNA helicase B)
- IFRD1 (interferon related developmental regulator 1)
- ERRFI1 (ERBB receptor feedback inhibitor 1)
- DUSP4 (dual specificity phosphatase 4)
- LYRM1 (LYR motif containing 1)
- NAV2 (neuron navigator 2)
- HOXB8 (homeobox B8)
- CEBPB (CCAAT enhancer binding protein beta)
- CALB2 (calbindin 2)
- MICAL2 (microtubule associated monooxygenase, calponin and LIM domain containing 2)
- BET1 (Bet1 golgi vesicular membrane trafficking protein)
- SUPT3H (SPT3 homolog, SAGA and STAGA complex component)
- MUS81 (MUS81 structure-specific endonuclease subunit)
- KCTD15 (potassium channel tetramerization domain containing 15)
- EGFR (epidermal growth factor receptor)
- ULBP1 (UL16 binding protein 1)
- TNFRSF6B (TNF receptor superfamily member 6b)
- INTS11 (integrator complex subunit 11)
- PRAG1 (PEAK1 related, kinase-activating pseudokinase 1)
- SLC3A2 (solute carrier family 3 member 2)
- SESN2 (sestrin 2)
- SH3KBP1 (SH3 domain containing kinase binding protein 1)
- NT5E (5'-nucleotidase ecto)
- EFNB2 (ephrin B2)
- PCGF3 (polycomb group ring finger 3)
- LRATD2 (LRAT domain containing 2)
- SPRY4 (sprouty RTK signaling antagonist 4)
- ANO1 (anoctamin 1)
- FLYWCH1 (FLYWCH-type zinc finger 1)
- SLC7A11 (solute carrier family 7 member 11)
- FUT8 (fucosyltransferase 8)
- CDCP1 (CUB domain containing protein 1)
- SERPINE1 (serpin family E member 1)
- ZFP36L1 (ZFP36 like 1 zinc finger CCCH-type)
- TUT1 (terminal uridylyl transferase 1, U6 snRNA-specific)
- HS3ST1 (heparan sulfate-glucosamine 3-sulfotransferase 1)
- ZDHHC6 (zDHHC palmitoyltransferase 6)
- JUN (Jun proto-oncogene, AP-1 transcription factor subunit)
- GPAT3 (glycerol-3-phosphate acyltransferase 3)
- FADS3 (fatty acid desaturase 3)
- SMURF2 (SMAD specific E3 ubiquitin protein ligase 2)
- DUSP6 (dual specificity phosphatase 6)
- NAV3 (neuron navigator 3)

Down-regulated or lower (149):
- ABCB6 (ATP binding cassette subfamily B member 6 (LAN blood group))
- ADAM22 (ADAM metallopeptidase domain 22)
- AHR (aryl hydrocarbon receptor)
- AOC1 (amine oxidase copper containing 1)
- APOL2 (apolipoprotein L2)
- ARFIP1 (ARF interacting protein 1)
- ARG2 (arginase 2)
- ARNT (aryl hydrocarbon receptor nuclear translocator)
- ASNSD1 (asparagine synthetase domain containing 1)
- AXIN2 (axin 2)
- BANF1 (barrier to autointegration nuclear assembly factor 1)
- BCL9 (BCL9 transcription coactivator)
- BHLHA15 (basic helix-loop-helix family member a15)
- BRD10 (bromodomain containing 10)
- CACHD1 (cache domain containing 1)
- CACNB3 (calcium voltage-gated channel auxiliary subunit beta 3)
- CALU (calumenin)
- CASTOR2 (cytosolic arginine sensor for mTORC1 subunit 2)
- CD63 (CD63 molecule)
- CD82 (CD82 molecule)
- CDKN1A (cyclin dependent kinase inhibitor 1A)
- CHST12 (carbohydrate sulfotransferase 12)
- CKS2 (CDC28 protein kinase regulatory subunit 2)
- CLU (clusterin)
- COL14A1 (collagen type XIV alpha 1 chain)
- COPS7B (COP9 signalosome subunit 7B)
- CYTH3 (cytohesin 3)
- DBI (diazepam binding inhibitor, acyl-CoA binding protein)
- DENND4A (DENN domain containing 4A)
- DGKE (diacylglycerol kinase epsilon)
- DMTN (dematin actin binding protein)
- DMWD (DM1 locus, WD repeat containing)
- DNAJA2 (DnaJ heat shock protein family (Hsp40) member A2)
- DNAJB5 (DnaJ heat shock protein family (Hsp40) member B5)
- DOLPP1 (dolichyldiphosphatase 1)
- EHD2 (EH domain containing 2)
- ELMOD2 (ELMO domain containing 2)
- FAM171A1 (family with sequence similarity 171 member A1)
- FAR1 (fatty acyl-CoA reductase 1)
- FBXL15 (F-box and leucine rich repeat protein 15)
- FDFT1 (farnesyl-diphosphate farnesyltransferase 1)
- FEN1 (flap structure-specific endonuclease 1)
- FGFBP1 (fibroblast growth factor binding protein 1)
- FTL (ferritin light chain)
- FYRD1 (FYRN and FYRC domains INO80 complex interactor 1)
- GALT (galactose-1-phosphate uridylyltransferase)
- GAS2L1 (growth arrest specific 2 like 1)
- GK (glycerol kinase)
- GNAZ (G protein subunit alpha z)
- GNB5 (G protein subunit beta 5)
- HLA-F (major histocompatibility complex, class I, F)
- HMGCR (3-hydroxy-3-methylglutaryl-CoA reductase)
- HMGCS1 (3-hydroxy-3-methylglutaryl-CoA synthase 1)
- HMOX1 (heme oxygenase 1)
- HSBP1 (heat shock factor binding protein 1)
- HSPA6 (heat shock protein family A (Hsp70) member 6)
- IDI1 (isopentenyl-diphosphate delta isomerase 1)
- IFIT1 (interferon induced protein with tetratricopeptide repeats 1)
- INPP5J (inositol polyphosphate-5-phosphatase J)
- ISG15 (ISG15 ubiquitin like modifier)
- ITM2B (integral membrane protein 2B)
- KANK2 (KN motif and ankyrin repeat domains 2)
- KDELR2 (KDEL endoplasmic reticulum protein retention receptor 2)
- KHK (ketohexokinase)
- KIF1B (kinesin family member 1B)
- KLHL13 (kelch like family member 13)
- KLHL9 (kelch like family member 9)
- KMT2B (lysine methyltransferase 2B)
- LAPTM4A (lysosomal protein transmembrane 4 alpha)
- LPIN1 (lipin 1)
- LRPAP1 (LDL receptor related protein associated protein 1)
- MCL1 (MCL1 apoptosis regulator, BCL2 family member)
- MCM9 (minichromosome maintenance 9 homologous recombination repair factor)
- METAP1D (methionyl aminopeptidase type 1D, mitochondrial)
- MICB (MHC class I polypeptide-related sequence B)
- MIF (macrophage migration inhibitory factor)
- MKNK2 (MAPK interacting serine/threonine kinase 2)
- MRFAP1 (Morf4 family associated protein 1)
- MRPL18 (mitochondrial ribosomal protein L18)
- MTMR4 (myotubularin related protein 4)
- MYH10 (myosin heavy chain 10)
- MYL9 (myosin light chain 9)
- MYORG (myogenesis regulating glycosidase)
- NDRG2 (NDRG family member 2)
- NMU (neuromedin U)
- OAT (ornithine aminotransferase)
- OPTN (optineurin)
- OTUD5 (OTU deubiquitinase 5)
- PCLO (piccolo presynaptic cytomatrix protein)
- PEG10 (paternally expressed 10)
- PER1 (period circadian regulator 1)
- PJA2 (praja ring finger ubiquitin ligase 2)
- PLEKHG1 (pleckstrin homology and RhoGEF domain containing G1)
- PLEKHH2 (pleckstrin homology, MyTH4 and FERM domain containing H2)
- PPL (periplakin)
- PRDX1 (peroxiredoxin 1)
- PRELID1 (PRELI domain containing 1)
- PTTG1IP (PTTG1 interacting protein)
- PUSL1 (pseudouridine synthase like 1)
- RAB3A (RAB3A, member RAS oncogene family)
- RAB3D (RAB3D, member RAS oncogene family)
- RCBTB1 (RCC1 and BTB domain containing protein 1)
- RFLNB (refilin B)
- RHOC (ras homolog family member C)
- RNF13 (ring finger protein 13)
- RNF8 (ring finger protein 8)
- RTL8C (retrotransposon Gag like 8C)
- RTN4R (reticulon 4 receptor)
- S100A5 (S100 calcium binding protein A5)
- SCARA3 (scavenger receptor class A member 3)
- SCD (stearoyl-CoA desaturase)
- SEMA4D (semaphorin 4D)
- SEMA6B (semaphorin 6B)
- SERF2 (small EDRK-rich factor 2)
- SF3B5 (splicing factor 3b subunit 5)
- SLC17A5 (solute carrier family 17 member 5)
- SLC25A23 (solute carrier family 25 member 23)
- SLC49A4 (solute carrier family 49 member 4)
- SLC6A6 (solute carrier family 6 member 6)
- SLC6A8 (solute carrier family 6 member 8)
- SLF1 (SMC5/6 complex localization factor 1)
- SNED1 (sushi, nidogen and EGF like domains 1)
- SNTA1 (syntrophin alpha 1)
- SORT1 (sortilin 1)
- SQLE (squalene epoxidase)
- SQSTM1 (sequestosome 1)
- ST13 (ST13 Hsp70 interacting protein)
- STMN1 (stathmin 1)
- SYNGAP1 (synaptic Ras GTPase activating protein 1)
- SYTL3 (synaptotagmin like 3)
- TANK (TRAF family member associated NFKB activator)
- TBC1D30 (TBC1 domain family member 30)
- TGFBR3 (transforming growth factor beta receptor 3)
- TMCO6 (transmembrane and coiled-coil domains 6)
- TMEM179B (transmembrane protein 179B)
- TMEM41B (transmembrane protein 41B)
- TMEM59 (transmembrane protein 59)
- TNFRSF10D (TNF receptor superfamily member 10d)
- TNFSF9 (TNF superfamily member 9)
- TOB1 (transducer of ERBB2, 1)
- TPT1 (tumor protein, translationally-controlled 1)
- TRIM29 (tripartite motif containing 29)
- TRIM5 (tripartite motif containing 5)
- TSPAN3 (tetraspanin 3)
- TTLL4 (tubulin tyrosine ligase like 4)
- UBE2NL (ubiquitin conjugating enzyme E2 N like (gene/pseudogene))
- VAMP8 (vesicle associated membrane protein 8)
- VTA1 (vesicle trafficking 1)
- ZDHHC2 (zDHHC palmitoyltransferase 2)
